Organism: Homo sapiens
Source: CM4AI KOLF21J CRISPRi Gene Perturbation Atlas, Harmonizome

Up-regulated genes (249):
ABCC12, ABCD2, ACTL10, ACTN4, ADCY2, ADCY6, ADGRL1, ALDOB, AMBP, AMN1, ANKMY1, ANKRD61, ANXA2R, ANXA8, AP1M2, APOA2, APOBEC4, APOC4, ARHGDIG, ARHGEF3, ARL14EPL, ARL5C, ASIC3, ATP1A4, ATP2B3,
BDKRB1, BMP3, BSX, BTNL9, C18orf63, C2CD4C, C9orf152, CA12, CAPN14, CAPNS2, CAPS, CCDC171, CCDC197, CCNI2, CCR3, CD163, CD177, CD226, CD34, CD68, CELA1, CFAP107, CFAP57, CLIC5, CMTM5,
CNTNAP4, COL20A1, COL4A3, CRHBP, CROCC2, CTAGE4, CTAGE9, CXCR2, CYP4A22, CYTL1, DAO, DCT, DDX4, DELE1, DGAT2, DNAJB13, DUSP13B, DVL2, ECM1, EDAR, EIF4E1B, ELOVL3, EMG1, EPCIP, ETV7,
FAIM2, FBXO40, FFAR1, FGF7, FOXH1, FRG2C, FRRS1, FUT3, FXYD3, GADD45G, GALR3, GCKR, GCSAML, GGACT, GNAT2, GNLY, GPR150, GPR21, GPR22, GPR26, GRXCR2, GSTT4, GUCY2F, GZMM, H1-6,
H3-7, HBG2, HEXB, HGD, HLA-DQA1, HNF4A, IDI2, IL17REL, INAVA, ITGB3BP, KBTBD7, KCNA7, KHDC3L, KIFC2, KLK15, KRT222, LCN9, LIM2, LMBRD1, LMOD3, LOC114841035, LRTM2, LSM2, MACC1, MAP1LC3C,
MARCOL, MATN1, MB, MEIG1, MORN5, MPL, MRPL19, MS4A13, MSLN, MSMP, MTRF1, MUC13, MUC19, MUSTN1, MYL4, MYOCOS, MYOZ2, NCAPG, NEIL3, NFE2, NFKBIL1, NIPSNAP3B, NLRP6, NOLC1, NOTCH2NLR,
NPAS4, NUP54, NUTM2A, OR14A16, OR51L1, OR52K1, OR6F1, OVOL3, PACSIN3, PAN3, PATE1, PCDHA4, PDK4, PIGZ, PIK3C2G, PLA2G4E, PLCD4, PMP2, POLR3K, POP5, POU5F2, PRAM1, PROZ, PRSS57, PRUNE2,
PTPRQ, RAB40AL, RAMP3, RBPJ, REG1A, RIIAD1, RSAD2, RUBCNL, SCGB3A1, SCIMP, SEC13, SETD2, SHISA3, SHOX2, SLC22A7, SLC26A9, SLC32A1, SLC6A18, SLC9A2, SPAAR, SPAM1, SPATA31H1, SPINK13, SRL, STOML1,
SULT1A2, SUN3, SUPT20HL1, SYNGR4, SYTL4, TAL2, TAS2R41, TBC1D10C, TBK1, TBXA2R, TCEA3, TCN1, TDRD6, TEKT2, TEX12, TGM4, TLDC2, TMEM238L, TMEM38A, TMEM82, TMIGD1, TMIGD3, TNMD, TRADD, TRIM29,
TRPV3, TRPV5, TRPV6, TSPAN1, TTLL2, TTR, TUSC3, UCP3, UQCRQ, VMO1, VSX2, WDR87, XCL1, YES1, ZC4H2, ZCCHC10, ZFP91, ZNF133, ZNF226, ZNF292, ZNF560, ZNF585A, ZNF717, ZNF726

Silenced gene: AFF2
